# LJP006 A375 24H-AZD-7762-0.37

Organism: Homo sapiens
Source: Enrichr library LINCS L1000 Chem Pert
Set type: genes differentially expressed after treatment with a drug or compound
Resource: https://clue.io/

Up-regulated or higher (135):
SERPINE1 MAGEA6 NFKB1 BHLHE40 MARCHF6 DUSP14 CARS1 SNHG32 ASCC3 ATF3 DYRK3 AEN TCIM FAS TTN RHOB CD9 SOD2 RBKS BAX NEAT1 FOSL2 BAG2 ISG20 PPM1D
DLK1 RELB DDB2 MDM2 TNFRSF10B CD55 NRIP1 GREB1 GDF15 GADD45A H2AC6 CELF2 FHL2 MAFF CCND2 CD83 TRIAP1 ATF4 IFRD1 CKM DDIT3 ITGAM SLC2A3 NUPR1 RBP1
TRIB3 CEBPB CAPN3 MTSS1 SOX9 PMAIP1 CYFIP2 TNIP1 MSMB RSL1D1 DUSP5 XPC LGR5 ZMAT3 LDB3 DNAJB2 KIZ PEG3 KRT17 AK1 SESN1 REXO2 EGR2 ABLIM1 RRS1
ODC1 NFKB2 HBEGF CXCL3 IFITM1 NR4A2 TIGAR PPP1R15A PTP4A1 NFKBIA PRKAB1 JUND RPS27L RRAD BTG2 ATP1B1 MAGEA3 IER5 EGR1 CLK4 SH3BGR CDKN1A ACTA2 NR4A1 CAPRIN2
FDXR TNFAIP3 ZNF274 CHAC1 JUNB H2BC5 TRIM22 SAT1 IL32 BTG1 BCL3 TNNC1 FOLR1 MAPKAPK2 KIAA0485 H2BC12 ACTA1 H2BC12L TENT5A IGHM DUSP1 ZFP36 MAF PTN JUN
INPP1 NR4A3 LRRN3 ASNS PHLDA3 ZNF331 RRP12 ICAM1 EGR3 NEFL

Down-regulated or lower (100):
ADD3, ADGRF5, ALB, ARL4C, ASF1B, ASPH, ATAD2, AXL, AZGP1, BRCA1, CCNA2, CD1E, CDC6, CEP55, CHN1, CKLF, COL4A2, COL6A1, DEFB1, DHFR, DKK1, DPYSL2, DSCC1, FARP1, FGFR1,
FGFR2, FGFR3, FGFR4, FZD7, GATA3, H2AZ2, HELLS, HLA-DQA1, HLA-DQB1, HNRNPA2B1, HSPA1A, IDO1, IGFBP7, IL7R, INSR, ITGBL1, KCTD12, KIF18B, KIF23, KYNU, LMNB1, LOXL2, LRP8, MAD2L1, MCM10,
MCM4, MCM6, MELK, MET, MKI67, MMP12, MMP7, MSH2, MYBL2, NCAPG2, NFIB, NQO1, NTS, PCLAF, PLAU, PLXNC1, POSTN, PPARG, PXMP2, RFX5, RNF128, RRM2, S100A7, SFN, SHCBP1,
SLC1A1, SLC20A1, SLC5A3, SNRNP25, SORL1, SPARC, SPC25, SPINK1, SRGN, STK10, STMN1, TACC1, TACSTD2, TBC1D9, TBL1XR1, TGFBR2, TIMP3, TM4SF1, TMEM97, TNFRSF21, TNS3, TSPYL5, TXN, WWTR1, ZNF217
